# Skewing Depends Long-Lived Plasma GSE112939 1

Organism: Mus musculus
Source: Enrichr library RNAseq Automatic GEO Signatures Mouse
Set type: genes differentially expressed between conditions of a GEO RNA-seq study

Up-regulated or higher (250):
1110059G10Rik, A630010A05Rik, Aars2, Abcb9, Acot8, Alg3, Alox5, Ankrd9, Atcay, Avil, BC089491, Bmpr1a, Camkmt, Catsper2, Cby1, Ccdc74a, Cd177, Cd200r1, Cd8a, Cdkn2c, Cenph, Cenpp, Cenpt, Cfap119, Cgrrf1,
Cks2, Cldn12, Clgn, Cmtm4, Coq4, Cox6a2, Coxfa4l2, Cp, Cracdl, Creb3l1, Dapk2, Dcdc2b, Ddx3y, Dgkh, Dip2a, Dipk2a, Ebpl, Efcab7, Efemp2, Efhc1, Efr3b, Egr2, Egr3, Eif2s3y, Engase,
Erbb3, Ercc6l, Ethe1, Evi2, Exosc7, F2rl2, F5, Fam161b, Fastkd3, Fbxl8, Fpr2, Fyn, Fzd5, Gemin4, Gm10108, Gm10232, Gm1043, Gm10443, Gm10600, Gm14052, Gm14227, Gm14398, Gm14537, Gm15982, Gm16464,
Gm17970, Gm18301, Gm2026, Gm21969, Gm28035, Gm28539, Gm28661, Gm43058, Gm5421, Gm7206, Gng3, Gp9, Gpat2, Gpc1, Gpr137c, Gys1, H2bc24, H3c7, Havcr1, Hcrtr2, Hdc, Hif3a, Hilpda, Hoxa7, Hsf4,
Ifitm2, Ighv1-50, Ighv6-5, Ighv9-2, Igkv4-55, Igkv4-73, Igkv6-20, Il2rb, Itga5, Itgae, Bri3, Jhy, Jrkl, Elk1, Kcnk12, Kctd17, Kif26b, Kifc1, Klrb1, Krt222, Lilra6, Loxl2, Lrrc36, Lyz2, Mab21l2,
Mad2l1bp, Mad2l2, Mboat2, Med9, Mettl21a, Mfge8, Mfrp, Mis18a, Mix23, Mmp15, Mrm1, Mt2, Mtfr2, Mtrnr2l7, Mttp, Mybpc3, Myh7b, Naip2, Naip6, Ndst2, Nfe2l3, Nmrk2, Nol3, Npl, Nsmce3,
Nudt2, Nup210l, Nupr1, Oprm1, Pak6, Parm1, Pawr, Pcdhb5, Pcdhga9, Pdcd5-ps, Pdlim3, Pex13, Pgap3, Pigp, Pik3r6, Plek, Plin4, Pln, Pls3, Prf1, Prkab1, Ptges3, Ptk2, Ptpdc1, Rab32,
Rab4a, Rarb, Rarg, Rbks, Rbm43, Rgs18, Rhoc, Rhox4e, Rims2, Rmdn2, Rnd3, Rnf8, Rpl14-ps1, Rps6ka5, Rpusd2, Rsad2, Rsl1, S100a6, Sdr42e1, Serpinb1b, Serpinb6b, Sh3pxd2a, Shld2, Slamf9, Slc10a1,
Slc37a2, Slc6a9, Slco4c1, Slfn10, Slfn14, Smagp, Soat1, Sorbs3, Spef1, Spon1, Spryd4, Srpk3, Stkld1, Stmnd1, Strc, Tagap, Tcta, Thap3, Timm10, Tjp3, Tle6, Tlr4, Tmc3, Tmem198, Tmem267,
Tmem60, Tmem64, Tmem69, Tmsb15l, Tmtc1, Tnfrsf1a, Tnfrsf23, Tnfrsf26, Trmt112-ps2, Txnl4b, Ube2n-ps1, Unc13a, Uqcc3, Uty, Xylb, Zfp119a, Zfp493, Zfp54, Zfp617, Zfp677, Zfp768, Zfp773, Zfp90, Zfp995, Zswim1

Down-regulated or lower (250):
Igha, Igkv4-86, Slc50a1, Ly6d, Igkv4-68, Ighv1-36, Hsph1, Sfi1, Ppm1b, Sqle, Ccdc17, Skic2, Kcnab2, Igkv14-111, Rpl10a-ps1, Ighv1-19, Pik3r5, Ppp1r21, Zmiz2, Minpp1, Gpr180, Reln, Gm12094, Ighv5-4, Hgs,
Ccny, Taf1a, Mfap1a, Cherp, Ighv1-72, Plbd2, Drosha, Iglc1, Igkv8-21, Gga2, H2-Q4, Cyb561a3, Ighv1-5, Igkv1-88, Yipf3, Ighv2-9, Zpbp2, Igkv15-103, Tgfb3, Iglc2, Rpl36, Ighv7-1, Ighv1-62-2, Igkv4-53, Ighv1-15,
Cdk5rap3, Stk40, Igkv2-109, Myl4, Gm14292, Kmt2a, Ifi211, Cr2, Ascc2, Myadm, Golph3l, Ighv7-3, Xntrpc, Rnf216, Igkv14-130, Gne, St6gal1, Ighv1-84, Pitpna, Igkv5-48, Ighv1-9, Ddx39b, Edf1, Adamtsl4, Clstn3,
Masp2, Igkv4-57, Igkv9-120, Gan, Igkv4-90, 2310033P09Rik, Ighv4-1, Shisa5, Rapgef1, Ighv11-2, GM10800, Dgkz, Atp1b1, Kntc1, Pou2af1, Pitrm1, Gm15807, Zfp865, Ighv10-1, D16Ertd472e, Mgat3, Uba52rt, Igkv4-91, Pim2, Uspl1,
Brd10, 4833439L19Rik, Limd2, Cyth4, Tnfaip3, Ighv5-9-1, Hdac7, Cd28, Hdgfl2, Cnbd2, Rpl18, Ighv6-3, Trabd, Igkv14-126, Eif4e2, Depp1, Zfp9, Nmi, Aar2, Bms1, Ighv5-16, Ipo4, Eif3h, Igkv4-61, Chd9,
Trmt1l, Ipmk, Ccnc, Adar, Ubxn2b, Fkbp11, Zhx3, Evc, Ltb, Atp2a3, Igkv7-33, Gpi1, Igkv1-133, Ptpn1, Ankfy1, Arhgef39, Nrg2, Ighv1-78, Homer1, Cep192, GM43796, Ighv1-39, Ighv1-61, Akap12, Traf3ip2,
Iglc3, Nebl, Gm15953, Slc25a36, Ighj2, Igkv8-27, Zfp968, Zfp280b, Il18, Igkv5-39, Spen, Aup1, Ubp1, Ighj1, Igkv8-30, Dennd3, Cdc73, Lrrc45, Gm8319, Ighv5-9, Rcsd1, Gm45015, Sfswap, Igkv1-135, Sart3,
Pde6h, Ccnt2, Ccdc107, Dntt, Ighv1-77, Lax1, Ighv1-85, Metap1, Unc93b1, Ighg3, Ccdc90b, Snw1, Emilin1, Selenon, Zfp932, Trappc12, Tpcn2, Sspo, Igkv12-89, Kdm1b, Nfkb2, Mast4, Actl6a, Gm26992, Rint1,
Kmt2c, Vars1, Zc3h11a, Sec13, Noazfp, Endog, Igkv14-100, Hbs1l, Ptpn18, Wdr82, Paxbp1, Mcl1, Txlna, Eif2s3x, St7, Ighv1-26, Gm20479, Igkv4-50, Ighv9-4, Rnf111, Ighv1-47, Ahr, Mrps34, Iglv2, Il5ra,
Scrib, Fau, Cpsf6, Rps20, Txndc12, Pabir2, Ighg1, Prkd2, Gripap1, Sap25, Lrch4, Gm8116, Ighv14-2, Iglv1, 4930523C07Rik, Tmem245, Rab11fip4, Atat1, Ighv1-76, Mbtps1, GM20388, Tnrc18, Igkv12-46, Trappc13, Letmd1

Study: GSE112939
